Organism: Mus musculus
Source: Enrichr library RNAseq Automatic GEO Signatures Mouse
Set type: genes differentially expressed between conditions of a GEO RNA-seq study

Up-regulated or higher (250):
4930438A08Rik, Abca13, Abcd2, Acp3, Adgre1, Ahnak, AI607873, Prg3, Alas1, Alox15, Anxa1, Ap3s1, Apol7c, Apol7e, Arsb, Atp8b4, Atrn, B2m, B4galt6, BC100530, BC117090, Bcl2a1b, Bcl2a1d, C3, C3ar1,
C5ar1, Camp, Ccdc125, Ccr1, Cd14, Cd177, Cd83, Cdh23, Ceacam1, Cebpb, Cebpd, Cebpe, Cemip2, Cers6, Chi3l1, Clec12a, Clec4a1, Clec4a3, Clec4n, Clec5a, Csf1r, Csf2ra, Csf2rb, Csf2rb2, Csprs,
Cstdc4, Ctsb, Ctsc, Ctsg, Ctsz, Cxcl10, Cxcr4, Cybb, Dok3, Dram1, Dtx4, Ear1, Ear6, Lbp, Epx, Evi2a, F10, F13a1, F5, Fcer1g, Fcgr2b, Fcgr3, Fcnb, Fes, Fgl2,
Fgr, Fpr1, Fpr2, Fyb1, Gapt, Gas7, Glipr1, GM14548, Gm1604a, Gpc1, Gpr141, Gpr183, Gramd2a, Gsap, Gsn, Gsr, Gvin1, Gvin3, Gvin4, H2-Aa, Hck, Helz2, Hsd11b1, Id2, Ifi204,
Ifi205, Ifi209, Ifi211, Ifi27l2a, Ifit1bl1, Ifit3, Ifngr2, Igsf6, Il18rap, Inpp5j, Irak3, Irf7, Itgam, Itgb2, Itgb2l, Klf4, Lcn2, Lcp2, Lgals3, Lilrb4a, Lmo4, Lrp1, Lrrk2, Ltb4r1, Ltf,
Ly6a2, Ly6e, Lyst, Lyz2, Map3k9, Mefv, Met, Mgam, Mgl2, Mmp8, Mmp9, Mogat2, Mpeg1, Mpo, Ms4a4c, Ms4a6c, Psap, Mtus1, Myo1f, Myo1g, Ncf1, Ncf4, Nedd9, Nfam1, Nfkbia,
Ngp, Nhsl2, Niban1, Nlrc5, Nlrp3, Ear2, Oas1g, Oas2, Oasl2, Olfm4, Olfml2b, Olr1, Padi4, Palm, Parp12, Parp14, Parp9, Pglyrp1, Phf11b, Pid1, Pik3r5, Pilra, Pilrb1, Pilrb2, Pirb,
Pla2g7, Plac8, Plaur, Plbd1, Pld4, Pmaip1, Pram1, Prg2, Prkcb, Prkcd, Pygl, Rab44, Rbm47, Retnlg, Rigi, Rassf4, Rin3, Zfp36, Rnf144b, Rnf213, Rtp4, S100a11, S100a8, S100a9, Samd9l,
Samhd1, Sell, Sema4a, Sla, Serpinb1a, Serpinb2, Spp1, Sirpa, Slc15a3, Gda, Slc31a2, Slco4c1, Slfn1, Slfn2, Slfn5, Soat1, Xdh, Sort1, Sp100, Sp140, Stat1, Stat2, Stfa1, Stfa2, Stfa2l1,
Stfa3, Sun2, Syne1, Tcf7, Tent5a, Tfec, Thbs1, Themis2, Tifab, Timp3, Tlr13, Tlr8, Tmsb4x, Tnfaip3, Tor3a, Trafd1, Trim12a, Trim30c, Tyrobp, Usp18, Vim, Vsir, Wfdc21, Zbp1, Zbtb7b

Down-regulated or lower (250):
Abcb10, Abcb4, Abcb6, Abcg4, Acss1, Adamts3, Add2, Ahctf1, Alad, Alms1, Amd1, Ank1, Ankrd26, Arhgdig, Arhgef25, Arhgef40, Armc9, Asns, Ass1, Atad3a, Atg2b, Atg9b, Atp1b2, Atp2b4, Atp7b,
B3glct, Bag2, BC003965, Bcl11a, Bdh1, Bex4, Blvrb, Brca2, Ca1, Ca2, Cd24a, Cd59b, Cdc7, Cdca7l, Ces2g, Cited4, Clstn1, Cnn3, Col18a1, Col5a1, Cpne7, Cpox, Cracd, Cyth3, Dcaf1,
Dctd, Dlg5, Dnmt3b, Dnmt3c, Dph2, E130308A19Rik, E2f3, Eif2b3, Epor, Ermap, Exo1, Ext1, Fam234b, Fancb, Fastkd2, Fech, Fgfrl1, Fhod3, Fitm2, Fxn, Gan, Gar1, Garem1, Gclm, Gdf3,
Get1, Gfi1b, Ggact, Gm21811, Gm3055, Gmpr, Gne, Golm1, Golm2, Grb10, Gstm5, Gtf2h3, Hba-a1, Hba-a2, Hbb-bt, Hbs1l, Hcn3, Heatr3, Hebp1, Hectd1, Heg1, Hif3a, Hk1, Hmga2, Hmgb3,
Hycc1, Idh3a, Ifrd2, Igsf3, Ipo11, Itga9, Jcad, Josd1, Kansl2, Kcnn4, Kel, Kif21a, Klf1, Klf16, Las1l, Ldb1, Lins1, Lmo2, Macroh2a3, Map7, Mars2, Mettl13, Mettl16, Mical3, Morc4,
Mrm3, Mrps27, Msh6, Myh10, Naa25, Nadk2, Nags, Net1, Nle1, Nmd3, Nmnat3, Noa1, Noc3l, Nol11, Myc, Nop58, Nqo1, Nr1d1, Ntmt1, Ntng1, Nup133, Orc2, Paics, Palb2, Parm1,
Pcdh7, Pcgf6, Pcsk6, Pcx, Pik3r2, Pip4k2c, Pklr, Pla2g12a, Plek2, Podxl, Poldip2, Polq, Polr1b, Ppat, Ppm1l, Ppp2r1b, Prdx2, Prdx6, Prxl2a, Ptch1, Pus7, Qtrt2, Rabepk, Rad18, Reep6,
Repin1, Rfx2, Rgs8, Rhag, Rhobtb3, Rmdn3, Rnf145, Rpp40, Rps6ka6, Rragb, Ryk, Sack1g, Sacs, Sapcd2, Sdc1, Septin8, Serpinb6b, Sh2d4a, Sinhcaf, Skp2, Slc11a2, Slc12a2, Slc16a1, Slc22a23, Slc25a21,
Slc29a1, Slc30a10, Slc38a5, Slc39a10, Slc39a8, Smim5, Sox12, Sphk1, Spire1, Spns2, Spta1, Sptb, Ssx2ip, St3gal2, Stat5a, Steap3, Tarbp1, Tars3, Tbc1d24, Tfap4, Tfr2, Tfrc, Tgfbr3, Tgif2, Thumpd3,
Tiprl, Tlcd1, Tlcd4, Tmem131, Trmt6, Tsen2, Tspan33, Tspo2, Ttc27, Ttll12, Twnk, Urod, Vamp5, Blm, Xpo4, Xrcc5, Zfp248, Zfp39, Zfp462, Zfp507, Zfp566, Zfp599, Zfp783, Zfpm1, Znrf3

Gene set: Quantification Vivo Erythropoiesis Nascent GSE159229 2
Study: GSE159229
